Organism: Homo sapiens
Source: Harmonizome dataset LINCS L1000 CMAP Signatures of Differentially Expressed Genes for Small Molecules
Set type: small molecule perturbation
Association: gene-small molecule associations by differential expression of gene following small molecule perturbation
Measurement: gene expression by L1000 assay

Increased expression (94):
- FMOD (fibromodulin)
- MT1X (metallothionein 1X)
- ZFP36 (ZFP36 zinc finger CCCH-type)
- ZNF586 (zinc finger protein 586)
- GRB10 (growth factor receptor bound protein 10)
- BNIP3L (BCL2 interacting protein 3 like)
- IFI16 (interferon gamma inducible protein 16)
- NDRG1 (N-myc downstream regulated 1)
- MMP2 (matrix metallopeptidase 2)
- COL6A1 (collagen type VI alpha 1 chain)
- NRN1 (neuritin 1)
- SFN (stratifin)
- MT1HL1 (metallothionein 1H like 1)
- KLF4 (KLF transcription factor 4)
- LY96 (lymphocyte antigen 96)
- CDKN1A (cyclin dependent kinase inhibitor 1A)
- EFEMP1 (EGF-like fibulin extracellular matrix protein 1)
- PTHLH (parathyroid hormone like hormone)
- MB (myoglobin)
- PRR7 (proline rich 7, synaptic)
- CAV1 (caveolin 1)
- PLOD2 (procollagen-lysine,2-oxoglutarate 5-dioxygenase 2)
- TMEM158 (transmembrane protein 158)
- FOSL1 (FOS like 1, AP-1 transcription factor subunit)
- RND3 (Rho family GTPase 3)
- C1QA (complement C1q A chain)
- TCF4 (transcription factor 4)
- CD55 (CD55 molecule (Cromer blood group))
- CADM1 (cell adhesion molecule 1)
- SNAI2 (snail family transcriptional repressor 2)
- BNIP3 (BCL2 interacting protein 3)
- ETS2 (ETS proto-oncogene 2, transcription factor)
- AKR1C1 (aldo-keto reductase family 1 member C1)
- MT1F (metallothionein 1F)
- MT1E (metallothionein 1E)
- UGP2 (UDP-glucose pyrophosphorylase 2)
- CALML3 (calmodulin like 3)
- COL6A2 (collagen type VI alpha 2 chain)
- SOD2 (superoxide dismutase 2)
- ZNF395 (zinc finger protein 395)
- SLC6A8 (solute carrier family 6 member 8)
- BTG2 (BTG anti-proliferation factor 2)
- BTG1 (BTG anti-proliferation factor 1)
- PFKP (phosphofructokinase, platelet)
- PELO (pelota mRNA surveillance and ribosome rescue factor)
- HILPDA (hypoxia inducible lipid droplet associated)
- SLC38A1 (solute carrier family 38 member 1)
- CD163 (CD163 molecule)
- CDC50B (cell division cycle 50 P4-ATPase accessory subunit B)
- MT1M (metallothionein 1M)
- SERPINE1 (serpin family E member 1)
- XIST (X inactive specific transcript)
- LBH (LBH regulator of Wnt signaling pathway)
- NCF2 (neutrophil cytosolic factor 2)
- CD9 (CD9 molecule)
- COL5A1 (collagen type V alpha 1 chain)
- KDM3A (lysine demethylase 3A)
- LOXL2 (lysyl oxidase like 2)
- 1060P11.3
- CSRP2 (cysteine and glycine rich protein 2)
- MAFF (MAF bZIP transcription factor F)
- ENO2 (enolase 2)
- MEF2C (myocyte enhancer factor 2C)
- PGK1 (phosphoglycerate kinase 1)
- HK2 (hexokinase 2)
- DDIT4 (DNA damage inducible transcript 4)
- STC1 (stanniocalcin 1)
- CLEC2B (C-type lectin domain family 2 member B)
- DCN (decorin)
- DPYSL3 (dihydropyrimidinase like 3)
- BHLHE40 (basic helix-loop-helix family member e40)
- EGLN3 (egl-9 family hypoxia inducible factor 3)
- ANGPTL4 (angiopoietin like 4)
- PDGFRA (platelet derived growth factor receptor alpha)
- COXFA4L2 (cytochrome c oxidase hypoxia associated subunit FA4L2)
- FXYD3 (FXYD domain containing ion transport regulator 3)
- SCGB1A1 (secretoglobin family 1A member 1)
- ATF3 (activating transcription factor 3)
- ALDOC (aldolase, fructose-bisphosphate C)
- MT1H (metallothionein 1H)
- NEB (nebulin)
- FGFR1 (fibroblast growth factor receptor 1)
- ADM (adrenomedullin)
- MT1G (metallothionein 1G)
- C1QB (complement C1q B chain)
- VEGFA (vascular endothelial growth factor A)
- P4HA1 (prolyl 4-hydroxylase subunit alpha 1)
- CEMIP (cell migration inducing hyaluronidase 1)
- RNMT (RNA guanine-7 methyltransferase)
- HMOX1 (heme oxygenase 1)
- TWF1 (twinfilin actin binding protein 1)
- FGF13 (fibroblast growth factor 13)
- CHIC2 (cysteine rich hydrophobic domain 2)
- PERP (p53 apoptosis effector related to PMP22)

Decreased expression (48):
LTBP3, CCNF, CDH17, GDPD5, HMMR, ASAH1, GUCY1B1, CALML4, TFF1, METRN, RARRES1, SLC3A1, DHRS11, COBLL1, OLFM4, MYO6, CD36, IFITM2, SERPINB9, ASPA, MAP4K4, TXNDC9, ENPP2, DKK1, CDC20,
MFAP3L, CPS1, PBX2, FABP1, GALNT11, IFITM1, EIF5B, SRSF11, PRKCA, SLC39A4, CDKN1C, LLGL2, PTGDS, ZNF318, ABAT, KIF20A, CTSH, NME4, ECHDC2, IFITM3, PDCD4, PCCB, HOXC6

Gene set: BRD-K14027855_-666_HEPG2_6.0_h_10.0_um
